Clofarabine_A-427
Homo sapiens, Harmonizome dataset Tahoe Therapeutics Tahoe 100M Perturbation Atlas

Clofarabine perturbation in A-427 cell line (Tahoe Therapeutics)

Set type: drug perturbation
Association: gene-drug perturbation associations by differential expression of gene following drug perturbation
Measurement: gene expression by RNA-seq

Increased expression (100):
- HNRNPA2B1 (heterogeneous nuclear ribonucleoprotein A2/B1)
- KDM3A (lysine demethylase 3A)
- YBX3 (Y-box binding protein 3)
- SLC2A3 (solute carrier family 2 member 3)
- TMEM41B (transmembrane protein 41B)
- NPM1 (nucleophosmin 1)
- ERRFI1 (ERBB receptor feedback inhibitor 1)
- KIF5B (kinesin family member 5B)
- ITGB1 (integrin subunit beta 1)
- BIRC2 (baculoviral IAP repeat containing 2)
- EGLN1 (egl-9 family hypoxia inducible factor 1)
- CCNL1 (cyclin L1)
- CXADR (CXADR cell adhesion molecule)
- MYL12B (myosin light chain 12B)
- MARCHF6 (membrane associated ring-CH-type finger 6)
- ECT2 (epithelial cell transforming 2)
- PPP2R2A (protein phosphatase 2 regulatory subunit Balpha)
- NEK7 (NIMA related kinase 7)
- XPO1 (exportin 1)
- CHD1 (chromodomain helicase DNA binding protein 1)
- H1-0 (H1.0 linker histone)
- TOP2A (DNA topoisomerase II alpha)
- CKAP5 (cytoskeleton associated protein 5)
- PUM2 (pumilio RNA binding family member 2)
- EIF3A (eukaryotic translation initiation factor 3 subunit A)
- EIF4A2 (eukaryotic translation initiation factor 4A2)
- TNPO1 (transportin 1)
- CALM2 (calmodulin 2)
- AREG (amphiregulin)
- MATR3 (matrin 3)
- GARS1 (glycyl-tRNA synthetase 1)
- GASK1B (golgi associated kinase 1B)
- ARL6IP1 (ARL6 interacting reticulophagy regulator 1)
- THOC1 (THO complex subunit 1)
- MDM2 (MDM2 proto-oncogene)
- LMO7 (LIM domain 7)
- RAD21 (RAD21 cohesin complex component)
- BRWD3 (bromodomain and WD repeat domain containing 3)
- NUCKS1 (nuclear casein kinase and cyclin dependent kinase substrate 1)
- OGA (O-GlcNAcase)
- KLF6 (KLF transcription factor 6)
- NKTR (natural killer cell triggering receptor)
- NAMPT (nicotinamide phosphoribosyltransferase)
- RB1CC1 (RB1 inducible coiled-coil 1)
- KLHL24 (kelch like family member 24)
- MED13L (mediator complex subunit 13L)
- PDK4 (pyruvate dehydrogenase kinase 4)
- HMGB2 (high mobility group box 2)
- SYNCRIP (synaptotagmin binding cytoplasmic RNA interacting protein)
- WDR43 (WD repeat domain 43)
- TXNRD1 (thioredoxin reductase 1)
- AXIN2 (axin 2)
- TPR (translocated promoter region, nuclear basket protein)
- CEP192 (centrosomal protein 192)
- CENPF (centromere protein F)
- CEP95 (centrosomal protein 95)
- HNRNPU (heterogeneous nuclear ribonucleoprotein U)
- ZNF292 (zinc finger protein 292)
- ADAM17 (ADAM metallopeptidase domain 17)
- DDX5 (DEAD-box helicase 5)
- SERINC1 (serine incorporator 1)
- EIF4B (eukaryotic translation initiation factor 4B)
- NCKAP1 (NCK associated protein 1)
- OXR1 (oxidation resistance 1)
- PNN (pinin, desmosome associated protein)
- ANKRD36 (ankyrin repeat domain 36)
- ZNF217 (zinc finger protein 217)
- DCBLD2 (discoidin, CUB and LCCL domain containing 2)
- SREK1 (splicing regulatory glutamic acid and lysine rich protein 1)
- AFG3L2 (AFG3 like matrix AAA peptidase subunit 2)
- MLLT10 (MLLT10 histone lysine methyltransferase DOT1L cofactor)
- BRWD1 (bromodomain and WD repeat domain containing 1)
- ARRDC3 (arrestin domain containing 3)
- PDE4D (phosphodiesterase 4D)
- CDK17 (cyclin dependent kinase 17)
- PRRC2C (proline rich coiled-coil 2C)
- CAMTA1 (calmodulin binding transcription activator 1)
- TOP2B (DNA topoisomerase II beta)
- NCAPD2 (non-SMC condensin I complex subunit D2)
- MIS18BP1 (MIS18 binding protein 1)
- CPOX (coproporphyrinogen oxidase)
- RBM39 (RNA binding motif protein 39)
- NIPBL (NIPBL cohesin loading factor)
- DLGAP5 (DLG associated protein 5)
- RSL1D1 (ribosomal L1 domain containing 1)
- QKI (QKI, KH domain containing RNA binding)
- CNOT2 (CCR4-NOT transcription complex subunit 2)
- EPRS1 (glutamyl-prolyl-tRNA synthetase 1)
- NCOR1 (nuclear receptor corepressor 1)
- PDE4B (phosphodiesterase 4B)
- CDK19 (cyclin dependent kinase 19)
- PPP1CB (protein phosphatase 1 catalytic subunit beta)
- RBM25 (RNA binding motif protein 25)
- LUC7L3 (LUC7 like 3 pre-mRNA splicing factor)
- HNRNPH1 (heterogeneous nuclear ribonucleoprotein H1)
- PALS2 (protein associated with LIN7 2, MAGUK p55 family member)
- ZFAND6 (zinc finger AN1-type containing 6)
- SPAG9 (sperm associated antigen 9)
- TAF1D (TATA-box binding protein associated factor, RNA polymerase I subunit D)
- FAR1 (fatty acyl-CoA reductase 1)

Decreased expression (100):
GAPDH, VIM, SEMA3A, HMGA2, HSP90AA1, NLGN1, SCD, EHBP1, ACTG1, RAB7A, PCDH7, SEMA3C, SERPINB2, EGR1, ERO1A, TMSB10, MMP12, HMGA1, INTS6, ROBO2, DPYD, PITPNC1, FTL, NHSL1, MSRB3,
HSP90B1, P4HB, LRRTM4, TUBA1B, ZSWIM6, ADIPOR2, RASAL2, YAP1, BPTF, ASPH, CCN2, POTEF, RIMS2, ZNF804A, BCHE, RPS23, SLC7A11, RPS8, PABPC1, EIF4G3, VDAC1, HSPD1, PHLDA1, RPS13, HSP90AB1,
LRRC23, CUX1, HERC4, LRPPRC, TBCA, VTI1A, NFAT5, CANX, CMIP, MARCHF4, IMMP2L, DLC1, RPS29, RABGAP1L, TPM4, CCND1, EGFR, SLC38A2, HSPB1, KCNQ5, HLA-A, L3MBTL4, TAS2R14, ZNF638, RPL37A,
SRGAP1, MAP1LC3B, GNB1, AGAP1, CALR, MAP1B, R3HDM2, MACF1, PDIA3, S100A10, ASH1L, BIRC3, MTHFD1L, ANKS1B, PRH1, LOC102724023, CSMD3, CSNK1A1, NEBL, RHOA, LDHB, PACS1, RPL31, KSR2, DTNA
